Organism: Homo sapiens
Source: Harmonizome dataset LINCS L1000 CMAP Signatures of Differentially Expressed Genes for Small Molecules
Set type: small molecule perturbation
Association: gene-small molecule associations by differential expression of gene following small molecule perturbation
Measurement: gene expression by L1000 assay

Increased expression (80):
1060P11.3, ACKR3, ACP3, ADD3, ADGRA2, AEBP1, ALDH5A1, ALOX5AP, AREG, ASPN, BLNK, BTG2, CA1, CALD1, CD200, CD24, CDH1, CILP, CKB, CLIC5, COL18A1, CRIP2, CTSZ, DKK3, DPYSL3,
EFEMP1, EFHD1, EGR1, F11R, FABP1, FBLN1, FGG, FOS, FOXF1, G0S2, GUCY1A1, GULP1, IFT57, IGFBP2, IGFBP5, IGHM, IL1R1, INA, KCNJ2, KRT19, KRT8, MBOAT2, MS4A12, NR4A1, NR5A2,
OLFM4, ORM1, PBX3, PCK1, PCSK6, PDE9A, PDIA3, PKP2, PLPBP, PLVAP, PRKAR2B, PTGS1, RARRES2, RBP1, RGS5, SCNN1A, SELENBP1, SELENOP, SEPTIN2, SLC26A3, SLC27A6, SQOR, SULF1, SUSD4, THBS2,
THY1, TSPAN7, TTC39A, VTCN1, ZFP36

Decreased expression (180):
CHST2, DNAJA1, RAP2B, YTHDF2, SCAND1, PPIF, RBM14, JADE1, SUV39H1, TOB2, NOP16, FADD, AKR1B1, NOTCH2NLA, TIPARP, ZNF146, LAT2, CDC6, ATP1B1, RIOX1, SYNCRIP, SACS, MAPKAPK2, CDCA4, RPS11,
RBM12, HSPB8, NKX3-1, CRK, GRWD1, JMJD6, PRKD3, CEBPZ, MRPS30, FABP7, YTHDF1, UBAP2L, JADE2, FOXJ3, BAG3, MAFF, ADRB2, IMP3, ARHGEF2, CEBPB, UMPS, NNMT, RUNX3, RGS2, CDC25B,
RNF19B, SMAD7, SEPHS2, CCNF, CDC25A, SPRY2, ACBD3, SERPINB4, KRT7, NET1, TM4SF1, PLK2, CHERP, DDX39A, SLC20A1, PTX3, ABL1, FABP5, TEFM, ARPC5L, GOSR1, IRS2, KANK1, FASTKD5, TSC22D2,
KDM2A, SFPQ, SAP30, DDX28, MAT2A, SERBP1, H2AX, SGK1, TUBB4B, PXDC1, DDIT4, GEMIN4, SLC6A14, UGCG, HSPH1, DDX3X, MLLT11, RPL36AL, ALDH1A1, POLR1D, RNF4, BASP1, LIMCH1, DUSP6, HMG20B,
HMOX1, SLC4A4, NFIB, WEE1, TFB2M, ISG20L2, TENT5A, FEN1, SERPINB5, RIN2, DUSP7, HSPA8, NXT1, HOMER1, GABPB1, KEAP1, DUSP4, MAPK6, EFHD2, CXCL1, TIMM9, RAE1, TXNRD1, SMAD3, ARF6,
WDR6, NRN1, KRT14, LDLR, UBE2S, USP22, IER5, TUBA4A, CCNA2, HOXA10, WDR82, TEX10, NOP56, GSDME, SLC25A44, ETV5, TCN1, AMD1, ENC1, PTRH2, POLR1G, DNAJB1, KAT6A, RRAGA, SLC61A1,
ADO, UTP3, TP53BP2, TBC1D4, FOSL1, CDC42EP4, RSL1D1, SCAF8, EXOSC4, WIPF2, RBM15, SOX9, KYNU, TXLNA, PLK1, DKK1, CXCL8, SERPINB3, TNPO1, TNC, PDGFA, NUP62, MAK16, DUSP10, ADNP,
TMEM11, AURKA, ARL4A, PHLDA1, ZC3H4

Gene set: BRD-K06543683_-666_A375_6.0_h_10.0_um
